Organism: Homo sapiens
Source: Harmonizome dataset NIBR DRUG-seq U2OS MoA Box Gene Expression Profiles
Set type: drug perturbation
Association: gene-drug perturbation associations by differential expression of gene following drug perturbation
Measurement: gene expression by RNA-seq

Increased expression (6):
RHOG VTA1 GAPDH PSMD12 PPDPF CDC20

Decreased expression (8):
- CBFB (core-binding factor subunit beta)
- RBM48 (RNA binding motif protein 48)
- PINK1 (PTEN induced kinase 1)
- SDHD (succinate dehydrogenase complex subunit D)
- SFMBT1 (Scm like with four mbt domains 1)
- PDS5A (PDS5 cohesin associated factor A)
- GPBP1 (GC-rich promoter binding protein 1)
- WASHC2A (WASH complex subunit 2A)

Gene set: AE-61-UO01_10uM
Dose=10uM, BOC-piperidinyl glycine derivative, 9, MMP-13 (Collagenase 3) Inhibitors targeting MMP13 (Novartis, 44143582)
Link: https://pubchem.ncbi.nlm.nih.gov/compound/44143582
